Organism: Homo sapiens
Source: Harmonizome dataset Tahoe Therapeutics Tahoe 100M Perturbation Atlas
Set type: drug perturbation
Association: gene-drug perturbation associations by differential expression of gene following drug perturbation
Measurement: gene expression by RNA-seq

Increased expression (100):
HSP90AB1 DST NPM1 HNRNPA2B1 ZNF292 HNRNPU TSC22D2 THBS1 HSPD1 ADAM9 PUM2 EEF1A1 NAMPT COL5A2 XPO1 HNRNPA1 H1-4 HDAC9 USP3 TFRC ZFAND3 TBC1D12 TPM3 KDM3A EIF4G2
PDGFC ITGAV CALCR CTNNA3 RHEB UPP1 DNAJC5 FAM171B ITGB1 SFPQ USP9X ANXA5 ANXA1 HYCC1 PTPN11 WDR43 NFAT5 H1-0 ANKRD33B EIF4G1 CSDE1 SET DSCAM RBM33 MB21D2
ZEB2 BCLAF1 PPP1R12A DHX15 PPP1CB NCKAP1 SUPT5H HNRNPH3 YES1 CORO1C ACSL3 SEMA3A SNRNP200 FUBP1 CXADR MKLN1 BUB1 ALDH1A1 ECT2 NEK7 CFL2 YAP1 CDC73 VAPA TNPO1
LRRN3 SLC2A3 HNRNPA3 DMXL1 RPL4 RTN4 LAMC1 MYH9 SMG1 OSBPL9 BZW1 WASL KMT2C SERTAD2 CCT6A SEMA3C PARD3 CHORDC1 DDX5 POU2F1 CABLES1 RAD23B FGFR1OP2 CYTH3 PTP4A2

Decreased expression (100):
- VIM (vimentin)
- ERBB4 (erb-b2 receptor tyrosine kinase 4)
- GAPDH (glyceraldehyde-3-phosphate dehydrogenase)
- TMSB10 (thymosin beta 10)
- IMMP2L (inner mitochondrial membrane peptidase subunit 2)
- CADM2 (cell adhesion molecule 2)
- HCN1 (hyperpolarization activated cyclic nucleotide gated potassium channel 1)
- GPC3 (glypican 3)
- RPL35A (ribosomal protein L35a)
- HSP90B1 (heat shock protein 90 beta family member 1)
- PCLO (piccolo presynaptic cytomatrix protein)
- PTMA (prothymosin alpha)
- RPS16 (ribosomal protein S16)
- RPL23 (ribosomal protein L23)
- NCAM2 (neural cell adhesion molecule 2)
- RPLP1 (ribosomal protein lateral stalk subunit P1)
- PFN1 (profilin 1)
- HS3ST5 (heparan sulfate-glucosamine 3-sulfotransferase 5)
- RBMS3 (RNA binding motif single stranded interacting protein 3)
- RPL19 (ribosomal protein L19)
- MDK (midkine)
- HSPA5 (heat shock protein family A (Hsp70) member 5)
- GNAS (GNAS complex locus)
- NUCKS1 (nuclear casein kinase and cyclin dependent kinase substrate 1)
- RPL37A (ribosomal protein L37a)
- BACH2 (BACH transcriptional regulator 2)
- TPT1 (tumor protein, translationally-controlled 1)
- RPS6 (ribosomal protein S6)
- TAS2R14 (taste 2 receptor member 14)
- PEG10 (paternally expressed 10)
- RPLP2 (ribosomal protein lateral stalk subunit P2)
- HSPB1 (heat shock protein family B (small) member 1)
- MED13L (mediator complex subunit 13L)
- ACTG1 (actin gamma 1)
- MARCKS (myristoylated alanine rich protein kinase C substrate)
- RAD51B (RAD51 paralog B)
- RPS4X (ribosomal protein S4 X-linked)
- GOLGA4 (golgin A4)
- CNRIP1 (cannabinoid receptor interacting protein 1)
- NRG1 (neuregulin 1)
- RPL36 (ribosomal protein L36)
- RPS19 (ribosomal protein S19)
- PLEKHA5 (pleckstrin homology domain containing A5)
- ARHGAP15 (Rho GTPase activating protein 15)
- ADGRL3 (adhesion G protein-coupled receptor L3)
- TMTC2 (transmembrane O-mannosyltransferase targeting cadherins 2)
- PPDPF (pancreatic progenitor cell differentiation and proliferation factor)
- SOX5 (SRY-box transcription factor 5)
- GALNTL6 (polypeptide N-acetylgalactosaminyltransferase like 6)
- RPL12 (ribosomal protein L12)
- SHROOM3 (shroom family member 3)
- UBE2K (ubiquitin conjugating enzyme E2 K)
- LRRC4C (leucine rich repeat containing 4C)
- CALU (calumenin)
- BPTF (bromodomain PHD finger transcription factor)
- RPL34 (ribosomal protein L34)
- CUX1 (cut like homeobox 1)
- MEIS2 (Meis homeobox 2)
- LHFPL6 (LHFPL tetraspan subfamily member 6)
- FTL (ferritin light chain)
- RPS8 (ribosomal protein S8)
- FMNL2 (formin like 2)
- MAML2 (mastermind like transcriptional coactivator 2)
- DLG1 (discs large MAGUK scaffold protein 1)
- NBEAL1 (neurobeachin like 1)
- PCDH9 (protocadherin 9)
- TUBA1B (tubulin alpha 1b)
- LYST (lysosomal trafficking regulator)
- TENM2 (teneurin transmembrane protein 2)
- TTC3 (tetratricopeptide repeat domain 3)
- SIPA1L3 (signal induced proliferation associated 1 like 3)
- RPS13 (ribosomal protein S13)
- AKT3 (AKT serine/threonine kinase 3)
- PSMA7 (proteasome 20S subunit alpha 7)
- UBB (ubiquitin B)
- BRWD1 (bromodomain and WD repeat domain containing 1)
- HMGB1 (high mobility group box 1)
- KIAA1328 (KIAA1328)
- RPL32 (ribosomal protein L32)
- RPS27A (ribosomal protein S27a)
- ARL6IP1 (ARL6 interacting reticulophagy regulator 1)
- COX4I1 (cytochrome c oxidase subunit 4I1)
- RPL30 (ribosomal protein L30)
- FAM177A1 (family with sequence similarity 177 member A1)
- S100A9 (S100 calcium binding protein A9)
- RPS12 (ribosomal protein S12)
- ZFPM2 (zinc finger protein, FOG family member 2)
- SQSTM1 (sequestosome 1)
- PHACTR4 (phosphatase and actin regulator 4)
- DYNC1I2 (dynein cytoplasmic 1 intermediate chain 2)
- RPL11 (ribosomal protein L11)
- RPL36A (ribosomal protein L36a)
- RPS27 (ribosomal protein S27)
- RPL27A (ribosomal protein L27a)
- RPS3 (ribosomal protein S3)
- RPL28 (ribosomal protein L28)
- YY1 (YY1 transcription factor)
- PACS1 (phosphofurin acidic cluster sorting protein 1)
- SRP54 (signal recognition particle 54)
- DENND5B (DENN domain containing 5B)

Gene list: Sulfatinib_NCI-H661
Sulfatinib perturbation in NCI-H661 cell line (Tahoe Therapeutics)
